# LJP006 HEPG2 24H-linifanib-1.11

Organism: Homo sapiens
Source: Enrichr library LINCS L1000 Chem Pert
Set type: genes differentially expressed after treatment with a drug or compound
Resource: https://clue.io/

Up-regulated or higher (120):
- SLC35F2 (solute carrier family 35 member F2)
- COASY (Coenzyme A synthase)
- SCGB2A2 (secretoglobin family 2A member 2)
- CAPG (capping actin protein, gelsolin like)
- CLDN8 (claudin 8)
- LGMN (legumain)
- TIMP3 (TIMP metallopeptidase inhibitor 3)
- TFF3 (trefoil factor 3)
- CCK (cholecystokinin)
- CCL19 (C-C motif chemokine ligand 19)
- TRIB2 (tribbles pseudokinase 2)
- VGLL4 (vestigial like family member 4)
- GLUL (glutamate-ammonia ligase)
- PTP4A2 (protein tyrosine phosphatase 4A2)
- KLF4 (KLF transcription factor 4)
- GSN (gelsolin)
- SFN (stratifin)
- RTN3 (reticulon 3)
- KRT15 (keratin 15)
- TRAF5 (TNF receptor associated factor 5)
- GPRC5A (G protein-coupled receptor class C group 5 member A)
- TACSTD2 (tumor associated calcium signal transducer 2)
- ZNF91 (zinc finger protein 91)
- PMEPA1 (prostate transmembrane protein, androgen induced 1)
- MSX1 (msh homeobox 1)
- CD36 (CD36 molecule (CD36 blood group))
- NTRK2 (neurotrophic receptor tyrosine kinase 2)
- SPOCK1 (SPARC (osteonectin), cwcv and kazal like domains proteoglycan 1)
- DUSP22 (dual specificity phosphatase 22)
- NPIPB3 (nuclear pore complex interacting protein family member B3)
- MIR22HG (MIR22 host gene)
- MMP7 (matrix metallopeptidase 7)
- BCL2A1 (BCL2 related protein A1)
- BBX (BBX high mobility group box domain containing)
- KRT14 (keratin 14)
- BNIP3L (BCL2 interacting protein 3 like)
- UBE2C (ubiquitin conjugating enzyme E2 C)
- CD59 (CD59 molecule (CD59 blood group))
- HMG20B (high mobility group 20B)
- ALCAM (activated leukocyte cell adhesion molecule)
- AHNAK (AHNAK nucleoprotein)
- FOXJ3 (forkhead box J3)
- SAT1 (spermidine/spermine N1-acetyltransferase 1)
- TFF1 (trefoil factor 1)
- BTG1 (BTG anti-proliferation factor 1)
- CST1 (cystatin SN)
- MAGEA3 (MAGE family member A3)
- IGFBP5 (insulin like growth factor binding protein 5)
- ATP6V0B (ATPase H+ transporting V0 subunit b)
- SERINC5 (serine incorporator 5)
- EMP1 (epithelial membrane protein 1)
- APOD (apolipoprotein D)
- NKX3-1 (NK3 homeobox 1)
- BAG3 (BAG cochaperone 3)
- CD9 (CD9 molecule)
- PTCH1 (patched 1)
- KDM4B (lysine demethylase 4B)
- CYP1B1 (cytochrome P450 family 1 subfamily B member 1)
- CHERP (calcium homeostasis endoplasmic reticulum protein)
- HOMER2 (homer scaffold protein 2)
- MME (membrane metalloendopeptidase)
- WIF1 (Wnt inhibitory factor 1)
- IGFBP7 (insulin like growth factor binding protein 7)
- LTBP2 (latent transforming growth factor beta binding protein 2)
- H2BC8 (H2B clustered histone 8)
- IL1RN (interleukin 1 receptor antagonist)
- SERPINA3 (serpin family A member 3)
- CXCL8 (C-X-C motif chemokine ligand 8)
- EGR1 (early growth response 1)
- MAFB (MAF bZIP transcription factor B)
- TCN1 (transcobalamin 1)
- LYPD3 (LY6/PLAUR domain containing 3)
- SPRR1B (small proline rich protein 1B)
- BMP7 (bone morphogenetic protein 7)
- ID2 (inhibitor of DNA binding 2)
- PDIA3 (protein disulfide isomerase family A member 3)
- IL7R (interleukin 7 receptor)
- AKAP8L (A-kinase anchoring protein 8 like)
- CAST (calpastatin)
- ARPP19 (cAMP regulated phosphoprotein 19)
- EMP2 (epithelial membrane protein 2)
- SPARCL1 (SPARC like 1)
- FABP4 (fatty acid binding protein 4)
- NEBL (nebulette)
- MFAP2 (microfibril associated protein 2)
- JARID2 (jumonji and AT-rich interaction domain containing 2)
- IDS (iduronate 2-sulfatase)
- KRT5 (keratin 5)
- MKNK2 (MAPK interacting serine/threonine kinase 2)
- MMP9 (matrix metallopeptidase 9)
- TCF7 (transcription factor 7)
- SOX4 (SRY-box transcription factor 4)
- MAPKAPK2 (MAPK activated protein kinase 2)
- GABARAPL1 (GABA type A receptor associated protein like 1)
- USP7 (ubiquitin specific peptidase 7)
- CST3 (cystatin C)
- SLC12A2 (solute carrier family 12 member 2)
- COA1 (cytochrome c oxidase assembly factor 1)
- AQP9 (aquaporin 9)
- TXNIP (thioredoxin interacting protein)
- PRR7 (proline rich 7, synaptic)
- THBS1 (thrombospondin 1)
- CXCL14 (C-X-C motif chemokine ligand 14)
- KRT6B (keratin 6B)
- HSPA1A (heat shock protein family A (Hsp70) member 1A)
- IGFBP3 (insulin like growth factor binding protein 3)
- LTB (lymphotoxin beta)
- EFEMP1 (EGF-like fibulin extracellular matrix protein 1)
- GADD45B (growth arrest and DNA damage inducible beta)
- CYTH1 (cytohesin 1)
- KLF10 (KLF transcription factor 10)
- PIP (prolactin induced protein)
- PPP3CA (protein phosphatase 3 catalytic subunit alpha)
- ARHGAP6 (Rho GTPase activating protein 6)
- DNAJB2 (DnaJ heat shock protein family (Hsp40) member B2)
- HEY1 (hes related family bHLH transcription factor with YRPW motif 1)
- RSRP1 (arginine and serine rich protein 1)
- LEF1 (lymphoid enhancer binding factor 1)
- PPBP (pro-platelet basic protein)
- SCUBE2 (signal peptide, CUB domain and EGF like domain containing 2)

Down-regulated or lower (142):
PPP2R3C, ELP5, CCNA2, DHRS2, APOH, NXN, GAS1, TM4SF4, HPGD, SLC38A1, ALDH3A2, NID2, CFB, LOC100505650, SLPI, IL13RA2, COMT, PNMA2, ADGRG6, DDC, CD200, SLC37A4, CYCS, INAVA, HMGA2,
AKR1B1, PAPSS2, MS4A6A, OBSL1, MRPL12, SLC47A1, SGCB, GNE, SEC23A, IGFBP6, GSTA1, NEFM, CXCL11, LRPPRC, FASTKD3, IL32, IMPA2, CEBPA, BEX1, EBP, MSLN, PXMP2, PTP4A1, SGCE, UGT2B28,
AFP, GALNT14, KCNJ16, ODC1, DPP4, DESI1, SKIC2, DBI, PBLD, GALE, SLC25A1, ASS1, MPZL2, FGG, TLCD3A, CP, CEP15, FAM216A, APOB, OXA1L, SCD, AKAP11, PEG3, ASCC3, TSPAN4,
USO1, HACD1, GLDC, NT5E, PLAC8, SPATS2L, ERBB3, TSPAN12, CLTC, CANX, ACO1, TMEM135, ALDH1A1, TBP, PGM1, KDELR3, TFPI2, NIPSNAP1, EHBP1, PSMB5, DEFB1, SUCLA2, PSMG1, MAN1A1, MRPS16,
ANXA4, SERPINB9, FADS1, TGM2, CCL20, SPINK2, RGS1, SUCLG1, TMEM176A, UQCR10, TIMM9, FGFR2, UBE3C, DDB2, COX11, SEL1L3, SHMT1, BEX3, GATM, PLCXD1, TFRC, KAZN, RBPMS, BAZ1A, CIDEB,
NME1, KCNMA1, CHMP4A, TOM1L1, KDELR2, CXCL10, TMEM97, TYMS, COA3, PROM1, CDK4, LGR4, TM4SF1, FOLR1, RBKS, SLC3A1, PCMT1
